Formestane
Homo sapiens, Enrichr library LINCS L1000 Chem Pert Consensus Sigs

Set type: genes differentially expressed after treatment with a drug or compound
Resource: https://maayanlab.cloud/sigcom-lincs/#/Download

Up-regulated or higher (244):
MT1HL1, BST2, NUCLEOLIN, SACS, ITIH2, ASCL1, DPP4, GRAMD1C, PGGHG, EEF1D, MT1E, RCN1, ERGIC2, IFIT3, MST1, TIMP1, ENO1, ID3, RAPGEF5, MX2, LAMP5, CHST15, TMEM176B, CCL20, SCGB2A1,
BOP1, CELF2, PUF60, ADH5, NTRK2, TCF7L2, IFI44, IL17RB, NECTIN3, IGFBP4, IL1RAP, ESR1, ALB, WDR43, HNRNPA1, GPM6B, HNRNPA2B1, MT1X, AIMP2, FGG, HHEX, TRIM5, G3BP1, NMI, STEAP1B,
MATN2, LRP4, SCG5, WSB1, LMO2, PLIN2, XRCC5, ATP1A1, STEAP1, ADD3, C2CD5, EAF2, HEATR1, MCTP1, CYP2C9, LEF1, ADIRF, PLCB1, HELLS, ATIC, HOXB7, GPRC5A, RBBP8, NEFH, RBM25,
ARHGAP29, PLAC8, KDM5A, ID1, CHCHD7, CDC42EP4, ADGRG2, DCLK1, MAGEA6, SIRT3, MAGEA1, SCG2, HSPA6, MT1G, IFIT1, ID4, CD38, RNF128, CDC25B, NBPF10, CYP4B1, PIK3C2B, RMDN1, SERPINA1, SLC5A6,
POLR3G, TIPIN, CTSH, TRAPPC3, USP6NL, SLC26A3, CD200, VPS28, OLFML3, DKC1, LAMC1, MT1M, PWP1, LEPR, SIDT2, HAL, SCRIB, ANPEP, UGT2B4, SP110, UGT2B28, CDO1, WWP1, WDTC1, MS4A1,
NNMT, EIF4G1, SLC1A1, MT1F, TENM1, ACAA1, OAS3, MCM6, GPER1, FGA, PON2, SLC25A46, NKX2-1, IFI6, PARM1, SCGB1D2, MSLN, ZBED2, IFI27, FABP1, NID1, ACSL5, ETNK1, RHOB, MALL,
AOX1, CDKN1B, ADAR, MAGEA12, ICAM2, MAGEA3, CIAPIN1, GK, RET, HSD11B1, MME, GAS7, SHOX2, SNX1, TFPI, AHR, MYBPC1, CRYZ, CALCA, PQBP1, AIM2, FOXJ3, GC, CXCL14, MT1H,
SFTPB, PAH, EMP2, SNAP25, PEX11A, AKAP12, IGF2BP3, EIF5, SORD, LGALS3BP, LMO3, POLE2, MARCKSL1, MX1, CAPRIN2, LY6E, ELOVL2, CHD1L, GSPT2, FASTKD5, SPINK5, ALDH3A2, DNAJC12, JADE3, SFTPC,
LPCAT1, SORL1, ISG15, FLRT3, ENPP2, GLDC, PKP2, PALMD, MAOB, TRIM9, IRF7, FGL1, PNMA2, SLC30A1, PENK, HNRNPL, SOD1, DPYSL2, HMGB3, IFI44L, PNN, ORM1, C4BPA, ITSN1, NR2F1,
MT2A, ITPRID2, SFTPA2, CD320, ALOX15B, HSP90AA1, NFIB, DCPH1, DNAJA3, OAS1, SYBU, CNDP2, CASP7, NPY1R, MAGEA4, PGAM1, IL13RA2, CPS1, XAF1

Down-regulated or lower (247):
PEG3, BAD, CAPG, ABCC5, PHACTR2, TMEM204, COTL1, DLD, PRDX2, MLXIP, ALDH6A1, SFRP1, BCL11A, TRIB2, TNFAIP3, ABCG1, RGS10, CCR5, MAP1LC3B, PTPRD, RNF5, KRT17, ZCCHC14, PLAU, IFRD2,
GPNMB, DUOX2, EHF, LITAF, AREG, PPP2R3A, ATP6V1D, TSPYL5, YPEL5, KRT16, LTB, NDUFS8, TNFSF10, MMP3, REXO2, GOLT1B, SH3BP4, VEGFC, MYH9, FAM171A1, YME1L1, NDUFA5, KLRB1, POLD4, ZNF331,
CKB, DAB2, GNA11, PRB1, AMPD3, COL15A1, ITGAM, TAX1BP3, TGM2, MPC2, NDUFB2, ALOX5AP, NR4A2, LRBA, PNKP, ZKSCAN1, NUPR1, CREM, BIK, FILIP1L, PITX1, ZC3H12A, WTAP, RGCC, IDH2,
FLNA, AKR7A2, PHYH, KRT18, STAP1, HDGFL3, CD36, RGS1, PPOX, CD52, COX7A1, TYROBP, COG7, CD74, MAP7, CCL5, MSRB2, CYTIP, FABP4, NME4, SLC38A1, TRIM44, JUNB, ARMCX2, TMEM158,
GADD45A, UCP2, UPK1B, PDZK1IP1, ACTC1, GZMK, IKBKE, COQ8A, TMEM14B, SIK1, CST7, PSCA, RARRES1, ITGB2, EMX2, ACTB, CNN1, BEX4, NOX4, MBTPS1, ERMP1, CLCA2, TUFT1, IFRD1, SH3GLB2,
GPX3, ENC1, LOX, LTF, GALNT3, PPP1CA, AKR1B1, SPP1, CXCL8, SEMA3C, ASPN, ITGA6, YIPF5, CXCL9, GRAMD2B, SOD2, LYZ, TOX3, MAN2A1, PNMA8A, EMC6, LYRM4, NNT, GNAS, CCNB1IP1,
GREM1, IL10RA, NFATC3, ALDH1A1, HEBP2, AKR1B10, PLBD1, S100A2, CHAC1, CLDN7, PLA2G2A, ATP6V0E2, S100A9, HLA-DMB, HLA-B, DES, STAM, MBP, HACD1, SLC44A4, JAG1, ROGDI, CD82, LCN2, EEIG1,
ZNF91, CHIC2, STK39, TNNT1, DENND4C, VSIG4, DSP, CA2, MXRA7, CIAO2B, TMSB15A, GALNT12, SOCS1, DEPTOR, SLN, CRISP3, TLE5, CSF1, G0S2, CLEC10A, ATP2B1, FXYD2, F3, NHERF1, IL7R,
PYCARD, TGFB1, AMDHD2, STC1, ACTG2, DSE, ITGB1BP1, USP7, RNF167, BTG2, TSPAN1, GBP2, NMU, CYFIP2, ATP6V1F, ERBB4, AK1, CLEC2B, BAMBI, DCAF10, REG1A, MMP12, C1QA, ZNF652, CITED2,
RALGDS, CTSS, IDO1, CSRP1, NOTCH1, S100A8, SESN1, INHBA, THBS4, SLAMF8, LXN, HSPA2, PRB3, ADGRE5, NKX3-1, CAP2, HLA-DQA1, PFN1, SNCA, AMIGO2, HPGDS, ZSCAN18
